Gene list: BRD-K68065987_MK-2206_HS578T_24_h_3.33_um
Species: Homo sapiens
Database: Harmonizome dataset LINCS L1000 CMAP Signatures of Differentially Expressed Genes for Small Molecules
Set type: small molecule perturbation
Association: gene-small molecule associations by differential expression of gene following small molecule perturbation
Measurement: gene expression by L1000 assay

Increased expression (69):
1060P11.3 ADIRF AHSG APOB BCL11A BEX4 C5AR1 CCN2 CEBPD CEMIP CHN2 CHST2 CLEC11A CLEC2B COLEC11 CREB1 CXADR DCT DPEP1 DUSP6 E2F2 EGR3 EIF4A1 ERBB4 ETV1
F13A1 F2RL1 FABP1 FZD5 GDF15 GUSBP3 HOXD1 IGFBP1 IRS2 KLF4 LDLR LGR5 MAF MAN1A1 MAP7 MIR22HG MTSS1 NPIPB3 NT5E PDGFRA PEG3 PERP PLA2G2A PLCB1 PROM1
PRUNE2 QPCT RAB31 RAPGEF5 RNASE6 SERPINE1 SLC26A2 SLC38A1 SPON1 SULF1 TFAP2C THBS2 TOX3 TRIM2 TXNIP TYRP1 VNN1 XIST ZNF331

Decreased expression (29):
- ALDH1A1 (aldehyde dehydrogenase 1 family member A1)
- ALDOA (aldolase, fructose-bisphosphate A)
- CAV2 (caveolin 2)
- CD24 (CD24 molecule)
- CDC42 (cell division cycle 42)
- CDC6 (cell division cycle 6)
- DDIT4 (DNA damage inducible transcript 4)
- ERAP2 (endoplasmic reticulum aminopeptidase 2)
- FBXO11 (F-box protein 11)
- GBP1 (guanylate binding protein 1)
- GINS2 (GINS complex subunit 2)
- KRT7 (keratin 7)
- LAMA3 (laminin subunit alpha 3)
- LTF (lactotransferrin)
- MYCBP (MYC binding protein)
- NEFL (neurofilament light chain)
- NUCKS1 (nuclear casein kinase and cyclin dependent kinase substrate 1)
- PARP2 (poly(ADP-ribose) polymerase 2)
- PBK (PDZ binding kinase)
- PEX11A (peroxisomal biogenesis factor 11 alpha)
- RARRES1 (retinoic acid receptor responder 1)
- RFC2 (replication factor C subunit 2)
- SHCBP1 (SHC binding and spindle associated 1)
- SLPI (secretory leukocyte peptidase inhibitor)
- SNAP25 (synaptosome associated protein 25)
- SRC (SRC proto-oncogene, non-receptor tyrosine kinase)
- SUV39H1 (SUV39H1 histone lysine methyltransferase)
- TYMS (thymidylate synthetase)
- YME1L1 (YME1 like 1 ATPase)
